# RAD18

Organism: Homo sapiens
Source: CM4AI KOLF21J CRISPRi Gene Perturbation Atlas, Harmonizome

Up-regulated genes (296):
PLCL1, AFF1, PEAR1, STX11, TNFRSF9, CEL, PDZD9, IRF4, PCCA, EBLN1, CLCA4, TDRD9, SYNE3, AKR1B15, SNAP91, SMCO1, ERLIN1, DNMT3A, CBLIF, ZNF491, CSF1, PROKR1, LORICRIN, MBOAT4, MYOM3,
PRPSAP1, CLEC3A, TBPL2, MRPL53, B3GNT8, OGDHL, STMND1, MINDY1, CR1, F2RL2, TPH2, BRAP, CCNA1, TEX52, FPR2, SOX30, PATE1, CXCL1, LY6G6D, CSF3R, CAMK2B, CIDEA, PHOX2A, EIF3H, CNR2,
TMPRSS12, C5AR1, RABGEF1, SIM1, EXTL1, KLRC1, PLA2G5, HNF1B, MYH3, CFAP54, SLC22A7, GFOD2, BANF2, TASP1, OR5P3, YEATS4, GLRA3, BTC, IL18R1, GSTM4, SYNGR4, CHRM1, CNTNAP4, ANKRD55, TDO2,
SMPX, CCL27, GPR83, FIRRM, DIO1, SAMTOR, C9orf152, MPP3, NDP, CEP20, FBXW5, PCDHB16, PRSS33, ADAD2, PABPC1L2B, CHST3, ECM1, EBF2, LACTBL1, DAW1, APOC4, PSAPL1, DMTN, NUP210L, TAS2R40,
HIGD2B, TMIGD1, GOLGA8S, CMSS1, IGIP, PRM1, S100A7, BAHCC1, S100B, MLANA, PEPD, SLC52A1, GPR137B, RPS6KA4, PHF21A, GABRE, CWC22, PNMA8B, SPINK1, CDC40, HERC3, NPAS4, NOTCH2NLR, FITM1, CD248,
COPZ2, EDN2, MYH15, ZNF234, CPN2, ACOT12, ZNF239, H2BK1, ZAR1, AMER2, GPER1, CIITA, ZBTB16, ERMN, NRGN, ANXA13, DNASE1L2, PCDHGA7, TRAP1, TNR, VWA3A, FAM240A, NECTIN4, GABRQ, FCN1,
PRDM13, PIRT, ANGPTL4, ADAM18, PFKFB1, SERPINC1, SPATA12, GPR37L1, CD5, ZEB2, PPBP, ACYP2, ADTRP, TMEM82, CYP4F12, MLIP, C11orf86, DRD3, CTAGE9, DAP, TCL1A, MYH13, C3orf22, ZNF365, MAGEA2,
INSYN2A, NXNL1, OR10A3, ACE, CRYBB3, ICAM4, SLC9A3, CLIC5, LYZL1, SUPT20HL1, OR4D9, TMIGD2, DAND5, GTF2E2, BTG4, CYP2A6, LYZL6, KBTBD13, GH1, GFRAL, COL6A6, MDFIC2, NOG, ABLIM3, ERVV-2,
C5AR2, METTL24, PCDH8, FZD1, CEP152, ZFAT, SLC38A3, OLIG1, OAZ3, PRG4, CCDC197, ELOA2, PCDH20, AIPL1, HABP2, OR10A2, SECISBP2, MID2, CSTL1, SENP1, GREM1, BIN2, TBKBP1, SLC37A2, MYL5,
PHOSPHO1, CFAP65, BAAT, SACK1F, RRP36, ABCC11, CTSF, CD200R1L, AVP, C9orf43, OR8D4, ARMH2, WNT8B, CABCOCO1, ORM2, ARR3, TMEM191C, SULT1B1, MAP3K19, PDGFRL, HSBP1, ACTR3C, DCST1, PNMA6F, LRIT3,
ATOSA, ZNF804A, NOM1, OAS3, NT5C1A, TAS2R3, CABP7, LCMT2, CLPSL1, NDST4, REN, CNGA3, ZNRD2, ITGAM, CCR4, CPHXL2, DAO, GGTA1, NXPH3, APOBEC2, SLC6A12, ALDH1A2, ZNF195, GATA5, KCNJ1,
PLEK2, NBPF8, ANKRD36C, ARHGEF38, CLDN24, P2RX6, LCN12, BDKRB1, C13orf46, RGL4, IRF5, OR52A5, DTNA, DEPDC1B, DCAF10, GPR151, HAS1, LASP1NB, PLEKHG7, OR13A1, SLC25A31
